BRD-K84239940
Homo sapiens, Harmonizome dataset LINCS L1000 CMAP Chemical Perturbation Consensus Signatures

Set type: small molecule perturbation
Association: gene-small molecule associations by differential expression of gene following small molecule perturbation
Measurement: gene expression by L1000 assay

Increased expression (248):
FAT1, SFMBT1, ATP6V0A4, RANBP17, BIRC3, MRE11, GOLPH3, NEDD4L, CEP112, EMP2, RAMP3, RELB, GALR1, NPAS2, NBEA, ADGRG6, ZFP2, TMC5, HABP4, MARCHF6, SMS, ALDH3B2, KITLG, AKT1, PANX1,
PDK3, GPATCH2, STEAP4, EXT1, PTGES, ASTN2, ZNF354A, ZNF112, PARN, CTPS2, NOX4, ROBO1, ARNT2, ITPR2, ANKRD49, ZNF557, YAP1, MID1, DNAJC12, BZW1, ANOS1, CPS1, GPRC5A, BMPR2, SAV1,
GOLGA2P5, TFPI2, GPR143, SLC4A8, CGA, SEPHS2, RBBP7, TBX4, SORCS3, GRIA1, ATP2C2, TRPM8, CD3G, MORC4, GRIA4, IRX4, PRKACG, SOX5, ADGRF5, SULT1C2, GUCY1B2, ANKRD40, MTUS1, HEY1, CCZ1B,
CST5, ADGRL3, ADAMTS9, SEMA6D, RALGAPB, GPD2, EOGT, PRR15L, WWC1, ABCC1, ZNF180, SEMA3E, HLA-DRB6, SLC39A8, BRWD1, MRTFB, PIEZO2, COL9A1, GAD1, HLA-DMA, RIMS2, SCGB1A1, EEA1, METTL16, CHAD,
INVS, DLX4, LIN7A, SEMA4F, HEXA-AS1, PGK1, WIF1, CLUHP3, PRPS1L1, BTBD18, GTF2H2B, RPL23AP32, INSL6, TRAT1, NEK1, NXN, SDHA, DCLK1, ZNF117, ANKEF1, LACTB2, CCDC7, TCIM, GCNT3, ZC2HC1C,
APLP2, PTP4A1, PYGO1, NTRK3, MOB3B, WNT11, HLCS, UGGT1, TIGAR, DSE, MPDZ, SLC4A7, SLC16A6, CLEC16A, H2AP, TMEM165, CDH5, KRTAP2-4, BIRC2, SLC6A1, CRY1, PDZD2, TGFB2, CATSPERG, GSPT1,
STK39, TPD52, ANK3, KRT31, GNPTAB, KDM4D, RBMXL2, KIF5C, THAP10, TRIM14, PLGRKT, LYPLA1, HHAT, CDC14B, ARF4, TRIM2, SEMA5A, ACVRL1, PDE4D, PVT1, DNAJC15, MGST2, ACACA, FLT3LG, MYO16,
SUSD5, CLEC1A, DAP, INSL4, MID2, OAS3, NDUFS6, LYZL6, RANBP2, HLA-DQB2, LYPD3, ZNF711, ADCY1, EN2, HLA-DPA1, SPATA6, ZNF14, TRIM9, OMG, KRT33B, RPL13P5, CNOT6, GRK4, H2AC13, PHKA1,
NPY6RP, DUSP4, SPINK5, ETNK1, NAA16, GPER1, NAV2, FOXF2, FAM13B, UXS1, POMZP3, NFATC2IP, THSD7A, PPP4R4, ZNF280B, ENOPH1, OCM2, RHOA, NELL2, MAGI2, STK3, TNFRSF9, RGS17, GSTCD, MOCOS,
VLDLR, ARHGEF10, ATP8B1, KAZALD1, LRRC8E, WNT16, UBA6, REPS2, ZNF442, CLOCK, GNA14, RASGRF1, CHML, STK32B, SYTL2, PLA1A, TSPO, PTPN3, LINC00588, NLGN1, ARHGEF12, NFYB, ZNF45

Decreased expression (227):
STAP2, NLRP3, DLK1, CLIP3, CSDE1, ZNF395, NDUFS7, KHSRP, ELL, MOK, PABPC4, THRA, BST1, ATP2C1, GFI1B, MYLK, TRIT1, RPP38, SPAG7, GYPC, DUSP26, AMPD1, PLSCR4, RHO, CDC42EP2,
DCUN1D2, BCL11A, ATP11B, SRPK3, ERLIN2, CAPN1, PPP1R10, LHPP, FGF7, PTPRN, SATB1, ARID3A, DHDDS, CBFA2T3, AGL, ARHGAP22, MAPK14, NAB2, GMEB2, RAPGEFL1, KCNK5, CACTIN, NFKBIL1, MSL1, TCTN2,
MYL6B, CPN1, AMPD2, NUP133, INTS11, PITPNM1, JUP, PLPBP, TNFAIP6, SPARC, PID1, DYRK2, GFOD2, BAZ1B, CALY, EYA3, CLTCL1, NADSYN1, DRD5, LSM7, RNF126, MEFV, DUSP22, CPNE1, AUNIP,
NELFCD, CCND1, SLC2A1, HBZ, SERPING1, RRAGA, PMAIP1, PRTN3, MYL3, CLCN6, BIK, RAB22A, PFN2, LRRN2, PADI4, MLXIP, SELENOW, H6PD, SCAMP5, PAIP2B, MAG, SRRM1, MBOAT2, TMEM151B, TBX19,
MRPL4, MCFD2, IRAG2, FPR2, NFE2, VPS33A, LRRC2, INTS3, HAS1, GMPS, AREG, ST18, JUN, PIK3CG, CA4, ACIN1, SVIL, INS, SLC43A1, ECSIT, CPSF1, MRPL11, CBX7, VIL1, APLP1,
KCNH2, ZER1, PPAN, TASL, SHISAL1, FAM50B, DPM3, CCDC81, DTX3, TCF4, MAP2K2, ATP5F1D, RTL8C, RAD23A, ARL6IP4, CRY2, C11orf24, VSNL1, STARD8, SNRPA, TZMP1, PYGM, ATP6V0A1, DDOST, XK,
DFFB, RUSC2, DNAH6, ACVR2A, EIF4EBP1, NDN, LMTK2, PER2, P2RX1, PRRG4, NCOA3, ICMT, CTDP1, FAM174C, DIDO1, DNAJC1, PIK3R4, CDK4, CD200, KDM1A, TNFRSF17, UBE2J1, MIIP, PSRC1, DIRAS3,
CBX6, FASTK, CORT, PA2G4, PSMD3, DHX35, LMTK1, WDR77, TNNT3, TBC1D4, RERE, AKR1A1, RNF13, SQOR, LSM14B, EIF4B, PITX2, BIN1, PIP5K1B, LARP4B, MYBPC2, STX11, IGF2BP2, SCAF11, GMEB1,
FHL3, DVL3, PTCD1, SLC8A2, PRPH2, IL6R, SIGLEC5, MYOZ1, RBM42, MYH8, TNNT1, MGAT3, LILRB2, LY6H, DOK4, CASC3, IQSEC3, KCNQ1DN, SREK1IP1, IL15RA, SMARCE1, NDUFS3, VCAN, FOSB, ATXN7L3B,
EXTL2, AGPAT1
